Roxadustat_COLO 205
Homo sapiens, Harmonizome dataset Tahoe Therapeutics Tahoe 100M Perturbation Atlas

Roxadustat perturbation in COLO 205 cell line (Tahoe Therapeutics)

Set type: drug perturbation
Association: gene-drug perturbation associations by differential expression of gene following drug perturbation
Measurement: gene expression by RNA-seq

Increased expression (100):
- HSP90B1 (heat shock protein 90 beta family member 1)
- NDRG1 (N-myc downstream regulated 1)
- P4HA1 (prolyl 4-hydroxylase subunit alpha 1)
- MBNL2 (muscleblind like splicing regulator 2)
- ZMYND8 (zinc finger MYND-type containing 8)
- HSPA5 (heat shock protein family A (Hsp70) member 5)
- ERRFI1 (ERBB receptor feedback inhibitor 1)
- RNF149 (ring finger protein 149)
- UBR2 (ubiquitin protein ligase E3 component n-recognin 2)
- FNDC3B (fibronectin type III domain containing 3B)
- DSCAM (DS cell adhesion molecule)
- AHNAK (AHNAK nucleoprotein)
- MGAT5 (alpha-1,6-mannosylglycoprotein 6-beta-N-acetylglucosaminyltransferase)
- BTBD9 (BTB domain containing 9)
- EGLN3 (egl-9 family hypoxia inducible factor 3)
- ATP2C2 (ATPase secretory pathway Ca2+ transporting 2)
- PGK1 (phosphoglycerate kinase 1)
- TXNIP (thioredoxin interacting protein)
- KDM3A (lysine demethylase 3A)
- GFPT1 (glutamine--fructose-6-phosphate transaminase 1)
- ZMYM2 (zinc finger MYM-type containing 2)
- ERO1A (endoplasmic reticulum oxidoreductase 1 alpha)
- CANX (calnexin)
- FNDC3A (fibronectin type III domain containing 3A)
- PTEN (phosphatase and tensin homolog)
- GBE1 (1,4-alpha-glucan branching enzyme 1)
- MCTP2 (multiple C2 and transmembrane domain containing 2)
- NEDD9 (neural precursor cell expressed, developmentally down-regulated 9)
- ARRDC3 (arrestin domain containing 3)
- B4GALT5 (beta-1,4-galactosyltransferase 5)
- FNIP1 (folliculin interacting protein 1)
- PTBP3 (polypyrimidine tract binding protein 3)
- KMT2C (lysine methyltransferase 2C)
- SREBF2 (sterol regulatory element binding transcription factor 2)
- OGA (O-GlcNAcase)
- TSC22D2 (TSC22 domain family member 2)
- SORBS1 (sorbin and SH3 domain containing 1)
- PDK3 (pyruvate dehydrogenase kinase 3)
- ESYT2 (extended synaptotagmin 2)
- PIK3C2A (phosphatidylinositol-4-phosphate 3-kinase catalytic subunit type 2 alpha)
- IFNGR1 (interferon gamma receptor 1)
- PLOD2 (procollagen-lysine,2-oxoglutarate 5-dioxygenase 2)
- NPEPPS (aminopeptidase puromycin sensitive)
- H1-0 (H1.0 linker histone)
- SCARB1 (scavenger receptor class B member 1)
- RAPGEF1 (Rap guanine nucleotide exchange factor 1)
- HELZ (helicase with zinc finger)
- PARP4 (poly(ADP-ribose) polymerase family member 4)
- SBF2 (SET binding factor 2)
- LDHA (lactate dehydrogenase A)
- WDR45B (WD repeat domain 45B)
- MXI1 (MAX interactor 1, dimerization protein)
- HDLBP (high density lipoprotein binding protein)
- GRK3 (G protein-coupled receptor kinase 3)
- MBOAT2 (membrane bound glycerophospholipid O-acyltransferase 2)
- PACSIN2 (protein kinase C and casein kinase substrate in neurons 2)
- ATP1B1 (ATPase Na+/K+ transporting subunit beta 1)
- MLPH (melanophilin)
- ARHGAP32 (Rho GTPase activating protein 32)
- DENND4C (DENN domain containing 4C)
- RBM39 (RNA binding motif protein 39)
- AFF1 (ALF transcription elongation factor 1)
- BNIP3L (BCL2 interacting protein 3 like)
- RLF (RLF zinc finger)
- XPO1 (exportin 1)
- UBC (ubiquitin C)
- MYH9 (myosin heavy chain 9)
- SEC24D (SEC24 homolog D, COPII component)
- RALGPS2 (Ral GEF with PH domain and SH3 binding motif 2)
- GOLGA4 (golgin A4)
- TTC3 (tetratricopeptide repeat domain 3)
- UBR5 (ubiquitin protein ligase E3 component n-recognin 5)
- DHRS3 (dehydrogenase/reductase 3)
- SAMD4A (sterile alpha motif domain containing 4A)
- COG6 (component of oligomeric golgi complex 6)
- TM9SF3 (transmembrane 9 superfamily member 3)
- ADAM17 (ADAM metallopeptidase domain 17)
- HIVEP3 (HIVEP zinc finger 3)
- BHLHE40 (basic helix-loop-helix family member e40)
- RHOBTB3 (Rho related BTB domain containing 3)
- SCD (stearoyl-CoA desaturase)
- PDIA3 (protein disulfide isomerase family A member 3)
- PDIA4 (protein disulfide isomerase family A member 4)
- KIF16B (kinesin family member 16B)
- PJA2 (praja ring finger ubiquitin ligase 2)
- BCLAF1 (BCL2 associated transcription factor 1)
- SUCO (SUN domain containing ossification factor)
- YEATS2 (YEATS domain containing 2)
- PRELID2 (PRELI domain containing 2)
- PHC3 (polyhomeotic homolog 3)
- KANSL1 (KAT8 regulatory NSL complex subunit 1)
- SLC2A1 (solute carrier family 2 member 1)
- TBL1XR1 (TBL1X/Y related 1)
- DNAJC3 (DnaJ heat shock protein family (Hsp40) member C3)
- PLEKHA1 (pleckstrin homology domain containing A1)
- TMPRSS4 (transmembrane serine protease 4)
- FHIP1A (FHF complex subunit HOOK interacting protein 1A)
- AP3B1 (adaptor related protein complex 3 subunit beta 1)
- USP3 (ubiquitin specific peptidase 3)
- USP34 (ubiquitin specific peptidase 34)

Decreased expression (100):
EGR1, ANXA2, STAT1, EPSTI1, INTS6, VCL, RIGI, SP100, MX1, LMO7, LCN2, DNAJC15, HCN1, SYNE2, RNF213, MX2, GMDS, TPT1, LYZ, AREG, B2M, C6orf132, PLSCR1, RAB7A, STS,
ZSWIM6, RSAD2, SLC12A2, IFI6, NFAT5, CHST11, CYP3A5, VMP1, PLSCR2, PTMA, ERN1, PERP, IFIT3, RABGAP1L, EPHB2, TJP1, TM4SF19, NPSR1, ACTG1, MYO1E, DDX60L, PMP22, TSHZ2, FTL, CATSPERB,
TNS4, IFI27, EZR, XAF1, EIF2AK2, RPS6, MCTP1, ARIH1, MACC1, LAMA4, GCLC, LOC102724023, MCL1, NAALADL2, NABP1, TMSB10, IMMP2L, TMC5, MAML2, IFIT2, PARP14, UBAP2, ETV6, MAP7, FOS,
FBXO39, STAT3, MCU, ACTN4, RPL35A, RPLP1, ZC3HAV1, NCKAP5, EFNB2, POU2F2, NT5C2, POF1B, OAS2, RPS19, HSP90AA1, FOSL1, NCEH1, LPP, LAP3, NSMCE2, OASL, FARP1, TM4SF1, IFIH1, ZNFX1
